Gene set: GSE100322 NRG1-kdn Hs ThyroidPrimaryCells
Species: Homo sapiens
Database: Enrichr library Diabetes Perturbations GEO 2022
Study: GSE100322
Set type: genes differentially expressed in disease samples or models against controls
Resource: https://appyters.maayanlab.cloud/#/Gene_Expression_T2D_Signatures

Down-regulated or lower (126):
SLC5A11, GOLGA6B, MS4A12, MYL7, GOLGA6L1, PNLIPRP3, CPNE9, VAX2, CD300A, RBAK-RBAKDN, LRRC24, GP1BB, OLFM4, SPO11, TMEM71, NEU4, DMRT2, RGS7, ADAM30, CREB3L3, SPATA31D4, FLT3, FOXR1, TAL2, CCL18,
OR5C1, CD177, LRRC53, TMEM158, C6, TCEAL6, CYTL1, OR2C1, CYP11B1, CFHR5, CA8, TRPC7, CCRL2, GYS2, MUC5AC, TMEM191B, AMY1A, RBBP8NL, BHLHA15, NLRP5, S100G, RFPL4A, VCX3B, CFHR4, GIMAP8,
PITX2, OTOG, SPAG6, KRT3, LRRC4B, CETP, MEP1A, KRTAP5-10, RTN4RL1, TYRP1, HAPLN1, TERT, LCN10, TNFSF12-TNFSF13, PIK3R6, SERPINF2, NPIPA5, CLEC19A, MYOZ2, ZNF560, XIRP2, GOLGA8G, MUSTN1, NXPE2, CPA5,
CDH10, PRAMEF14, COL6A5, TNP1, SCN3A, FAIM2, GRIA2, SPAG11B, ART1, CRH, NR1H4, NKD2, LTA, EDN3, KLK6, TEX26, KRT79, PMFBP1, CD79A, REG4, GLOD5, KEL, CALHM3, GRIK3, GOLGA6L6,
CCKAR, ADRA2B, GOLGA8O, NMUR2, SERPINA6, CCM2L, CACNA1S, HAPLN4, HTR2C, GPC3, SHANK3, CASP12, SLC13A1, CD163L1, IRX4, NLGN4X, ALOX12B, CORO7-PAM16, CD79B, CYP2S1, NEFL, C1QB, SLC39A2, PPP1R14D, ANKRD30A,
TNNC2
